# 6hr diltiazem

Organism: Rattus norvegicus
Source: Enrichr library TG GATES 2020
Set type: genes differentially expressed in rat or human cells and tissues after a compound
Resource: https://toxico.nibiohn.go.jp/english/

Genes (213):
Abcb1a, Abcc3, Acmsd, Acot12, Actc1, Actg1, Acvr1, Adamts1, Adamts7, Adgre1, Adh4, Ahsp, Akap8l, Alas1, Alas2, Aldh1a1, Alg12, Alox15, Amigo2, Angptl4, Ankrd44, Ankrd46, Apex1, Atf4, Baiap2,
Bbs2, Bcl2l11, Bop1, Bzw2, C1h19orf12, Card10, Ccdc93, Ccna2, Ccnb1, Cdc20, Cdc25b, Cdc42se1, Chd7, Chd9, Chmp4c, Cited2, Clk4, Cmpk2, COX20B, Cpap, Ctps1, Cul2, Cyp26a1, Cyp26b1, Ddi2,
Ddit4, Ddx21, Dnajb4, Dock11, Dph5, Ect2, Eef2k, Egr1, Eif4e3, Elapor1, Eloa, Epb41, Esrrg, Fabp5, Fcgr3a, Fchsd2, Fhl1, Fitm2, Fmo1, Fn3k, Fzd4, G6pc2, Gadd45b, Gadd45g, Gbp2,
Gls, Got1, Gpd1l, Gpr137b, Gsta3, Hccs, Hes6, Hey1, Hmmr, Hnf4a, Homer1, Hpgds, Hsd17b2, Hycc2, Idua, Igsf10, Il33, Ildr2, Irf1, Islr, Junb, Khdrbs3, Klf2, Klhl7, Krt10,
Lmnb1, LOC102546432, LOC102546572, LOC102547700, LOC102554026, LOC102555400, Lpin2, Lrat, Lratd2, Lrrc59, Ly6al, Mapre3, Mcm10, Mcts2, Me1, Mga, Mki67, Mrpl49, Mrps2, E2f2, Myc, Myo5c, Nat8f4, Ncald, Nceh1,
Ndfip1, Ndufaf4, Nek6, Nolc1, Nploc4, Nr1i3, Olr59, Optn, Osbpl11, Otub2, Pabpc1l2a, Pabpn1, Paqr7, Pced1b, Pde4b, Per2, Per3, Pgam5, Phlda3, Pitpnc1, Plau, Pmm2, Pno1, Poteml2, Ppp1r26,
Prim1, Prkcb, Prmt7, Prodh1, Ralgps2, Rbm39, Rbm5, Reln, Reps2, RGD1559600, Rhobtb1, Rnf141, Rrp12, Rsad2, Serpina5, Serpina7, Shank2, Slc13a4, Slc16a10, Slc1a2, Slc22a5, Slc25a10, Slc35a5, Slc35b1, Slc35b4,
Slco1a4, Slco2a1, Slfn3, Smad7, Spice1, Spink1, Srxn1, Stk35, Stk4, Sulf2, Sult1c2a, Sv2b, Syne2, Taf11l1, Tagln, Tbl3, Tcea3, Tgfb3, Thop1, Timm9, Tmcc2, Tnfaip2, Tnfrsf11b, TRIM34B, Trio,
Tsku, Tspan8, Tubb4b, Txnip, Txnrd3, Ube2n, Uggt1, Ugp2, Ugt2b1, Utp18, Wnt2, Zfp385b, Zfpm1
